# Tadalafil_HepG2/C3A

Organism: Homo sapiens
Source: Harmonizome dataset Tahoe Therapeutics Tahoe 100M Perturbation Atlas
Set type: drug perturbation
Association: gene-drug perturbation associations by differential expression of gene following drug perturbation
Measurement: gene expression by RNA-seq

Tadalafil perturbation in HepG2/C3A cell line (Tahoe Therapeutics)

Increased expression (100):
IGF2, ERRFI1, AKAP12, FNDC3B, PLOD2, HIVEP2, GBE1, SAMD4A, DTNA, NEDD4L, FMNL2, INSIG2, AFDN, IGF2BP2, SLC38A2, RBM39, TRIO, SPTBN1, EPS8, LPP, PICALM, SESTD1, LRMDA, FHIP1A, CTNNA1,
ITGB1, PLIN2, PDLIM5, SLC41A2, ASPH, PARD3, DSPP, ROBO1, MYO1B, FAM107B, CAMTA1, GMDS, ACTR3, KIF1B, USP47, QKI, CCNL1, HELZ, FLNB, USP34, PTPRM, UBA6, P4HA1, ZFAND3, MBNL1,
PCGF5, WWC2, GRB10, ANO6, MYO6, AFF1, RYBP, NDRG1, DYRK1A, DSCAM, ARFGEF3, CUL3, ADGRG6, FERMT2, MAP4K3, ESYT2, APLP2, SUPT3H, GRK3, TOP1, ITGAV, GPC6, STRN3, SEC31A, JMJD1C,
ZEB1, AHR, ARIH1, CCNY, KDM6A, ANKRD11, BNIP3L, TNS1, VEGFA, UACA, SMURF2, ARHGAP26, ATXN1, ABTB2, VCL, KMT2C, CHD7, RANBP9, PPP1R13B, KDM4C, WAC, PSMD14, USP6NL, CLIC4, GPBP1

Decreased expression (100):
SERPINA1 APOB SERPINE1 C3 FN1 TPT1 MT2A GPC3 NKD1 SERPINA3 TIMP1 GAPDH TM4SF1 FTL RPS6 IGFBP1 ITPR2 APOA2 RPS8 RPLP1 RPS24 RRBP1 TRIM26 ACSL4 RPL11
RPL31 RPL35A LOC112694756 HSP90B1 A2M RPS19 RPLP2 ATP1B1 RPL37A TMSB10 APOE FARP1 EHBP1 RPL26 RPS27A RPS12 ACTN4 TNFSF14 RPLP0 OSMR AMBP SCD PEG10 SLC6A14 RPS21
ITIH2 RACK1 RPL12 ICAM1 DDX5 CCL20 FBF1 HSPD1 RPL23 ARL6IP1 RPL34 RPL32 PNRC1 SNTB1 KRT18 KRT8 RPL37 MBNL3 EEF2 RPL9 PTMA UBE2D2 ROCK2 MAML2 RPL19
NCOA7 PEG3 RPS13 GDF15 PTPRF ACTR2 GNAS NUCKS1 IER3 CTSB RPL36A LCN2 PTCHD4 APOA1 RPS29 ABTB3 RPL30 RPL13A ANGPTL8 ITGB5 BCL2L1 CFB RPL10A RBM25 EIF4A1
